Organism: Homo sapiens
Source: Enrichr library LINCS L1000 Chem Pert Consensus Sigs
Set type: genes differentially expressed after treatment with a drug or compound
Resource: https://maayanlab.cloud/sigcom-lincs/#/Download

Up-regulated or higher (245):
ABCA8, ACLY, ADGRA3, ADGRE1, AHR, AK4, AKR1C1, AKR1C2, ALDH3B2, ALDH4A1, ANGPT1, AP1S1, AQP4, AREG, ARPC3, ASTN2, AZIN1, BACE2, BCLAF1, BMI1, BSPRY, C1QA, C1QB, CA4, CAB39,
CAST, CCNA2, CCNF, CD1E, CD34, CDK2AP1, CDKN2D, CDS1, CEMIP, CES1, CETN2, CHEK2, CHL1, CIAO3, CLCA1, CLCA2, CLDN10, CLDN7, CLEC3B, CLU, CRYBG3, CSRP1, CXCL1, CXCL2, CXCL3,
CXCL9, CYFIP1, CYP3A5, CYP4B1, CYP51A1, DACH1, DAZAP2, DHCR24, DHRS2, DLST, DNAJC6, DSG2, DUSP3, EFEMP1, EFHD1, ENPP2, EPCAM, ERP29, ESRP1, ESRP2, ETNPPL, F2RL1, FABP1, FAM171A1, FASN,
FBXL12, FBXO11, FDFT1, FDPS, FGFR4, FGL2, FKBP1A, FKBP5, FST, FUCA1, FZD5, G6PD, GAS6, GATA6, GBP1, GCA, GLCE, GLUL, GNAI1, GPER1, GPR37, GPX2, GRAMD1C, HACD1, HERC5,
HMGB3, HMGCR, HMGCS1, ICA1, IDH2, IDI1, IGLL1, IGSF6, INA, INSIG1, INSM1, IQGAP1, IRX5, JAK1, JUP, KCTD12, KDM3A, KIF1A, KLHDC8A, KRT20, KYNU, LAMA3, LEPR, LIG1, LPIN1,
LSM5, LSS, MAGEA12, MAGEA3, MAGEA6, MAN1A1, MAP7, MARCKS, MATN2, MINDY1, MKNK1, MLF1, MLLT10, MS4A12, MS4A6A, MSH6, MSMO1, MTERF3, MUC4, MYO5C, NDFIP1, NGRN, NRIP3, OAS1, ODC1,
OLFM1, P4HTM, PBX3, PCCB, PCK1, PCYOX1, PDGFA, PFKP, PGAM1, PGD, PHYH, PIGB, PIP4K2A, PLEKHF2, PLK1, PNMA1, PRKD3, PROX1, PRUNE2, PSIP1, PSMD10, PTGER4, PTOV1, PXDN, PXMP2,
RAB14, RAB21, RAB5C, RAD23B, RFNG, RPP38, RPS4Y1, RSRP1, RTN1, S100A10, SCAF11, SCAMP1, SCD, SCML1, SELE, SELENOP, SERPING1, SHB, SHTN1, SLC18A2, SLC25A1, SLC27A2, SLC35A3, SNCAIP, SORT1,
SPAG6, SPIN1, SPINK4, SPRED2, SQLE, SSBP2, STAC, SYBU, SYNGR3, SYT1, TBC1D30, TCIM, TFPI, THBS1, TKT, TMEM164, TMEM176A, TMEM176B, TMEM47, TMT1A, TOX3, TP53BP2, TPGS2, TRMT5, TSPAN1,
TSPAN7, TSPAN8, TTC39A, TUBB4B, TXNL4B, UBR5, UNG, VANGL1, VAT1, VAV3, WFS1, XK, XPO1, XPO7, YWHAE, YWHAZ, ZFP36, ZFP36L2, ZG16, ZSCAN18

Down-regulated or lower (249):
ABCF1, ABLIM1, ACTN1, ADAM19, ADO, AKAP8, ALCAM, ALOX5AP, ANXA5, APOA1, ASNS, ASPN, ASS1, ATP2B4, ATP6V1D, AZGP1, AZU1, BCL2A1, BEX1, BGN, BNIP3, BRD4, C1R, CA2, CADM1,
CALML5, CAPN6, CCL5, CD40, CD70, CDA, CDK14, CEACAM1, CEACAM5, CEACAM6, CEBPB, CEP57, CHAC1, CHI3L1, CLNS1A, COL11A2, COL1A1, COL1A2, COL2A1, COL5A2, COL6A1, COL6A2, COL9A2, COL9A3, COMP,
CP, CRYAB, CRYM, CST1, CTSG, CTSV, CXCL14, DDIT4, DDR2, DEGS1, DKK3, DLX5, DNAJA3, DNAJB2, DOCK9, DPP4, ECM1, EDEM1, EIF2S3, ELANE, EPN2, EXOSC4, FABP7, FBLN1, FGB,
FGFR1, FGG, FHL2, FKBP11, FMOD, FOLR1, FRZB, FSTL1, FUT8, G0S2, GABRP, GADD45A, GCNT3, GDF15, GGT1, GGTLC1, GJA1, GLRX, GLS, GOLGA8A, GOLT1B, GPATCH8, GPRC5B, GPX1, GRB14,
GREM1, GSDME, GSPT2, GSTP1, GULP1, HAPLN1, HBB, HDDC2, HOPX, HOXB2, HOXB6, ID1, IGFBP3, IGFBP6, IL32, INAVA, INHBA, IRS2, ITGAM, ITPR3, JAM3, JCHAIN, JMJD6, KAZN, KCNG1,
KRT16, KRT17, KRT81, LBH, LPXN, LTF, LUM, LY6D, LY6E, LY75, MALL, MED13, MET, MFGE8, MGAM, MGRN1, MIA, MICAL2, MLLT11, MME, MMP7, MNDA, MS4A3, MSX1, MT1E,
MT1F, MT1G, MT1H, MT1HL1, MT1X, MT2A, MXRA5, MXRA7, MYBL1, MYH10, MYL9, MYLK, MYRF, NEDD9, NES, NID1, NPTN, NPY1R, NTS, NUDT11, NXN, OSBPL10, P3H2, PCK2, PDGFRA,
PDZK1IP1, PGBD5, PJA1, PLAT, PLBD1, PLEKHM1, PLIN2, POSTN, POU2AF1, PPFIBP2, PPP1R16B, PRAF2, PRSS3, PSMD4, PTGS2, PYCARD, QSOX1, RAB8B, RBM34, RETREG1, REXO2, RFTN1, RFX5, RGS16, RNASE1,
RNASE2, RPL26, S100A12, S100A4, S100P, SALL1, SAMD4A, SDC1, SEC14L1, SEL1L3, SERPINB9, SETD5, SFRP1, SLC16A1, SLC2A5, SLC30A1, SLC39A14, SLC7A1, SLCO1B3, SLPI, SMAD3, SMAD7, SMCO4, SNAI2, SNAPC1,
SPON2, SPP1, STK39, SUV39H1, TAGLN, TBX3, TCN1, TFPI2, TGFB1I1, TGFBI, TGM2, TIMM9, TM4SF1, TM4SF4, TMCC1, TMEM45A, TMSB15A, TNFRSF21, TNFSF10, TOR1A, TRIM14, TSPYL2, UCHL1, VGLL4

Gene set: Pirlindole
